Organism: Homo sapiens
Source: Enrichr library Microbe Perturbations from GEO
Set type: genes differentially expressed after infection
Resource: http://www.ncbi.nlm.nih.gov/geo/

Up-regulated or higher (280):
ABCA1, ACRBP, ACTB, ACTG1, ACTN1, ADM, AHSP, AIF1, ALOX5, ALOX5AP, ALPL, ANXA1, AP2S1, AQP9, ARG1, ARHGDIB, ARPC2, ARPC3, ASAP1, ATP5F1EP2, ATP5PO, B4GALT5, BASP1, BCL6, BLOC1S1,
BRI3, C1orf162, CA1, CA4, CAMP, CAP1, CAPZA2, CCND3, CD14, CEACAM1, CEACAM8, CEBPA, CEBPB, CEBPD, CHCHD2, CKAP4, CKLF, CLIC1, CMTM2, CNIH4, COX4I1, COX5A, COX5B, COX6B1, COX7A2,
COX8A, COXFA4, CRISPLD2, CSF3R, CST7, CSTB, CTSD, CYBA, CYP1B1, CYSTM1, DAD1, DEFA1, DEFA1B, DEFA3, DYNLT1, DYSF, EFHD2, EIF4A1, ELANE, ENO1, EPSTI1, ERAP2, FAU, FCER1G, FGR,
FKBP11, FKBP5, FLOT2, FOLR3, FPR1, FRAT2, FTL, GAPDH, GCA, GLIPR2, GLRX, GMFG, GNS, GP9, GPX1, GPX4, GSTO1, GYG1, H2AC18, H2AC20, H2AZ1, H2BC12, H2BC21, H4C3, HBD,
HBM, HINT1, HK3, HLA-A, HLA-B, HLA-H, HSD17B7, HSP90B1, IFI27, IFI6, IFITM1, IFITM3, IFNGR1, IFNGR2, IGLL1, IL18R1, IL18RAP, IMPA2, IRAK3, ITGAM, ITGB2, JCHAIN, KCNH6, LAPTM5, LCN2,
LCP1, LDHA, LGALS1, LILRA3, LILRA5, LRG1, LTA4H, LY6E, LY96, LYN, LYZ, MANF, MCEMP1, MMADHC, MMP25, MMP9, MNDA, MPO, MS4A6A, MSRB1, MT1X, MX1, MYD88, MYL12A, MYL12B,
MYL6, MZB1, NDUFA1, NDUFB8, NDUFS5, NFE2, NFKBIA, NIBAN1, NOP10, NRGN, NT5C3A, NUCB1, NUP214, ORM1, OSCAR, PADI4, PCLAF, PCMT1, PGD, PGLYRP1, PGS1, PI3, PLAC8, PLBD1, PLIN3,
POMP, PPM1M, PRDX1, PRDX5, PRR13, PSMA6, PSMB3, PTEN, PYCARD, RAB31, RAB32, RAB5IF, RABAC1, RALB, RGL4, RGS19, RHOG, RHOQ, RNASE2, RNASEK, ROMO1, RPL21, RPL24, RPL27, RPL35A,
RPL39, RPL41, RPS10, RPS11, RPS25, RPS27A, RPS29, RPS9, S100A10, S100A11, S100A12, S100A4, S100A6, S100A8, S100P, S1PR4, SAT1, SDCBP, SDF2L1, SEC11A, SEC61G, SELL, SEPTIN5, SERPINB1, SFT2D1,
SH3GLB1, SLC16A3, SLC25A37, SLC2A3, SLC66A2, SLIRP, SNRPD2, SNRPG, SOD2, SPCS1, SRGN, SRSF9, SSR4, STOM, STXBP2, SYK, TALDO1, TAP1, TCN1, TENT5C, TIMP1, TKT, TLR5, TMBIM4, TMEM17,
TMEM258, TMSB10, TNFAIP6, TNFSF10, TNFSF13B, TPI1, TPST2, TPT1, TXN, TXNDC17, TYMP, TYROBP, UBE2J1, UQCRH, UQCRHL, UQCRQ, VAMP5, VCAN, VIM, VNN2, VSIR, XBP1, XPNPEP3, XTBD1, YWHAH,
YWHAZ, ZDHHC19, ZNF467, ZNF549, ZYX

Down-regulated or lower (320):
ACSL1, ACTR3, ADGRE3, ADIPOR1, AHR, AKR1D1, ALDH9A1, ALKBH5, ALPP, AMY1C, ANP32B, ARGLU1, ARHGEF18, ARHGEF2, ARHGEF3, ARL6IP5, ARPC5, ASCC2, ATP6AP2, B2M, BCYRN1, BLVRB, BLZF1, BRD2, BTF3,
BTG1, CALM1, CALM2, CARM1, CCL5, CCND2, CCNI, CCR6, CD2, CD247, CD48, CD6, CD7, CD74, CD81, CD8A, CFD, CFL1, CIB1, CLEC2D, COX6C, CREB1, CRIP1, CSF1R, CSF2RA,
CSNK1G2, CST3, CTDSP2, CTSS, CX3CR1, CYTH1, DAPP1, DAZAP2, DCAF12, DDX5, DDX51, DEDD2, DENND6B, DMC1, DMTN, DNAJC28, DOCK2, DPYSL5, DTWD2, EEF1A1, EEF1G, EEF2, EIF1, EIF2S3, EIF3F,
EIF3L, EIF4A2, EIF4B, ELF1, EMP3, EPB42, ESYT1, ESYT2, ETS1, EVL, F2R, FAM120A, FAM177A1, FARSB, FCGR3B, FCMR, FCN1, FGD3, FGFBP2, FGL2, FKTN, FNBP1, FYB1, GABPB2, GIMAP4,
GNB1, GNLY, GSPT1, GSTP1, GUCD1, GUK1, GVINP1, GYPC, GZMB, GZMH, HACD4, HAGH, HAUS2, HBA2, HBB, HBG1, HBG2, HCP5, HLA-DMB, HLA-DPA1, HLA-DRA, HLA-DRB6, HLA-E, HLA-G, HNRNPD,
HSPA8, ICAM3, IFIT2, IFT38, IGF2R, IKZF1, IL10, IL17RD, IL18, IL2RB, IL7R, INIP, IRF1, ISG20, ITIH5, ITK, ITPK1-AS1, JUND, KHDRBS1, KLF2, KLRB1, KPNB1, LAIR1, LASP1, LEPROTL1,
LILRA2, LILRB1, LILRB3, LIME1, LITAF, LPXN, LRP10, LRRC74BNL, LTB, LYL1, LYSMD2, MAL, MAP7D1, MARCKS, MARF1, MBD4, MCM8, MCMDC2, MFNG, MIGA1, MIMS2, MKRN1, MRPS6, MSH3, MSN,
MXD4, MYH9, NCOA4, NDE1, NDEL1, NKG7, NOP53, NUBPL, OAZ1, OCIAD1, OGA, ORC6, PABPC1, PABPC4, PCBP1, PCBP2, PDCD4, PDCD7, PDE4C, PFN1, PIK3IP1, PIP4K2A, PLAAT4, PLCG2, PLEK,
PLSCR3, PNPT1, PPM1F, PPT1, PRF1, PRKCH, PRXL2A, PSAP, PSMB10, PSME1, PTBP3, PTMA, R3HDM4, RAC2, RACK1, RASAL3, RAX2, RBM22, RFTN1, RGS2, RIPOR2, RN7SL1, RNA28S5, RNASET2, RPA2,
RPL10A, RPL11, RPL12, RPL13A, RPL15, RPL18, RPL18A, RPL19, RPL23, RPL23AP64, RPL3, RPL35, RPL37A, RPL38, RPL4, RPL5, RPL7L1, RPL8, RPLP1, RPLP2, RPS12, RPS13, RPS15, RPS15A, RPS16,
RPS19, RPS2, RPS20, RPS26, RPS26P11, RPS27, RPS28, RPS3, RPS3A, RPS4X, RPSA2, RUNX3, S100A9, S1PR5, SARAF, SCAP, SEMA4D, SEPTIN9, SGK1, SHCBP1, SLAMF6, SLC25A39, SLC25A5, SLC44A2, SLC44A4,
SLC7A5P2, SNCA, SPOCK2, SPRYD3, SRRM2, SRSF1, SRSF5, SSTR2, STK4, STRADB, SUN2, TBC1D10C, TCAF2, TESC, TGFBI, TGFBR3, TMEM154, TMEM267, TMEM43, TMSB4X, TNFRSF14, TUG1, TXNIP, UBA52, UBB,
UBE2L6, UBXN6, USP49, VCF1, WAS, WBP2, WIPF1, YBX1, YBX3, YPEL3, YRDC, YWHAB, YWHAQ, ZFP36, ZFP36L1, ZMIZ1, ZNF223, ZNF430, ZNF486, ZNF786

Gene list: influenza virus_human_whole blood_GDS3919_microbe:47
Study: GDS3919
